Organism: Homo sapiens
Source: CM4AI KOLF21J CRISPRi Gene Perturbation Atlas, Harmonizome

Up-regulated genes (249):
GLDC, RANBP3L, TPTE2, SLC22A4, NR5A1, LKAAEAR1, GAL3ST2, NXPH3, SMIM10, ZNF441, PLCXD3, GUCA1C, HSD17B2, FOSL1, HSD3B7, TTC36, TFPI2, CDC42SE2, TSHZ1, RASA4, GOLGA6A, RPL23, DLX2, STAB1, GRIN3B,
RAB11A, FBXO15, CDHR5, SF1, YJU2B, GKAP1, MALSU1, RS1, RBM15, ALOX5AP, ARMH1, RPL13, RNASEL, PDRG1, ALDH8A1, OR51D1, CD6, ASCC3, SLC9A2, WRAP53, ARHGAP15, TCAIM, KLHL33, BCO2, PRAMEF27,
PRB2, CYP27B1, CD2AP, NR1H3, FABP1, CMPK1, PRAP1, DYNC2I2, RNF44, B3GNT8, PLGLB1, NOD2, STAP1, ZMYND12, RNF17, RSPH10B, TTLL2, KLHDC2, CLUH, ANKRD62, RPL13A, NYAP2, SLC39A5, XPNPEP2, SPDYE6,
NTSR1, C1orf56, PRSS54, IFITM10, TRIM7, TNS4, FYB2, ARL2BP, GABRA4, DLL4, RARRES1, FCAR, IRX5, AKR7A3, XKR3, MAGED4, PCDHA5, RAB11B, GSTM3, HORMAD1, MICOS10-NBL1, MC1R, ALPK2, ALK, FBP2,
OVCH1, ADGRD1, DHRS9, APBB3, SLC9C1, KIF4A, OR52E5, EPCIP, GSTM5, RIMBP2, ART4, FOXD2, MAP7D1, TMEM196, RNASEK, ZNF229, GSKIP, RNF213, S100A1, ACY3, PXT1, KLHL6, PDE6A, MAGEB1, SURF1,
SGCG, PAX2, ITGB1, ANKRD31, PLN, VCX, DNAJC25, GOLGA6B, SSH2, ZNF98, LYRM4, AMMECR1, PIK3C2G, FAM221B, PIRT, ZNF438, GREP1, SCNN1B, SRBD1, IARS2, GOLGA6C, DMRTC1, LMO4, KCNMB1, TMEM40,
NINL, C5AR1, PRMT6, IGFBP7, BSN, ZC2HC1B, FPR2, MAB21L1, POFUT3, TEX26, OR11G2, LANCL3, FAM240C, C8G, SLC7A9, CPB2, LYG2, GAPDHS, SH3TC2, RAB3A, BTK, ABRA, EPX, CYP2C18, SLC16A4,
AKR1C2, FLNA, AKR1C1, CCDC82, IL23A, ETNPPL, LTF, THAP7, UTP25, JAK3, GJB3, GOLGA8R, DIDO1, DUOX2, ULBP3, MYL10, ST8SIA5, PMF1, UGT1A8, PFN4, ACTN1, BRI3, EFCAB11, STAT4, AMN,
MISP, PCDHB15, CCN1, SERPINA6, OXER1, TSPAN19, MOB1B, BCL9, MGAM, DDX6, ERAP2, CRYGN, PDE6B, RPA4, GRAMD2A, HNF4A, CD34, SPTSSB, CHN2, ARHGEF25, MBD5, UPRT, LDB1, CCDC159, TRIM59,
ZNF391, BAIAP2L2, B3GALT9, IDH3G, SSH1, IL17C, GIMAP7, INO80C, AANAT, CCDC59, FRK, CMTM5, GDPGP1, COL19A1, BTNL8, VSTM5, PDCD1LG2, WDTC1, PCSK1, WFDC1, HMGCS2, C21orf140, TMPRSS12, MYO5C

Silenced gene: NUDT13
